Gene set: Mapping Allelome Tissue-Specific Allelic GSE75957 35
Species: Mus musculus
Database: Enrichr library RNAseq Automatic GEO Signatures Mouse
Study: GSE75957
Set type: genes differentially expressed between conditions of a GEO RNA-seq study

Up-regulated or higher (250):
9930111J21Rik2, Abat, Abi2, Adam22, Adcy1, Add2, Adgrl1, Adgrl3, Agap1, Agtpbp1, Ahi1, Akap11, Akap9, Akt3, Ank2, Ank3, Apc, Apc2, Hap1, Aplp1, Apoe, Arhgap35, Arl4a, Arnt2, Atp6v0e2,
Atp8a1, Atrx, Bicd1, C77370, Cacna1b, Cacna1e, Cacna2d1, Cadm1, Calm3, Camk2b, Camk4, Cask, Casp3, Ccdc107, Ccdc88a, Cd24a, Cdh2, Cdk5r1, Celf2, Cep170, Clasp2, Clmp, Clstn1, Cpa6, Cpe,
Crmp1, Cspg5, Cxadr, Cyfip2, Cyria, D430019H16Rik, Dbn1, Dclk1, Ddah1, Dip2c, Dmd, Dnm3, Dpp10, Dpysl2, Dpysl3, Dzip1, Dzip3, Ednrb, Eid1, Elavl3, Epha7, Fat4, Fnbp1l, Fry, Fsd1l,
Gabbr1, Gap43, Garnl3, Gls, Gm17131, Gm17132, Gm21769, GM21897, Gm37515, Gm42669, Gm42927, Gm45038, Gnai1, Gnao1, Gng2, Gphn, Gpm6b, Gprasp1, Gprasp2, Hdgfl3, Hivep2, Hmgcs1, Idh1, Ids, Inpp5f,
Islr2, Kalrn, Kidins220, Kif1a, Kif1b, Kif21b, Kif3c, Kif5a, Kif5c, Kifap3, Klhl23, Klhl7, L1cam, Map1a, Map1b, Map2, Map9, Mapk8, Mapt, Marcks, Matr3, Mcf2l, Mllt11, Pfn2, Mtrnr2l7,
Mturn, Mycbp2, Myo5a, Myo9a, Napb, Nav3, Nbea, Ncald, Ncam1, Ncdn, Ncs1, Ndn, Ndrg3, Neo1, Neto2, Nf1, Nfib, Nlgn2, Nptxr, Nrcam, Nrep, Nrxn2, Nsg1, Ntrk2, Olfm1,
Pbx1, Pcbp4, Pcdh17, Pde4d, Pgap1, Pgm2l1, Pign, Pkia, Pak1, Plppr3, Plxna4, Ppp3ca, Prkacb, Prkar1b, Prkar2b, Psd3, Ptbp2, Pten, Ptn, Ptprd, Ptprg, Ptprs, Rab6a, Rab6b, Rabgap1l,
Ralgapa1, Rbfox2, Reep1, Reln, Rev3l, Robo1, Robo2, Rtn4, Runx1t1, Ryr2, Sanbr, Sbk1, Scai, Scd2, Scoc, Scrn1, Serpini1, Sestd1, Shroom2, Sik2, Slc1a2, Slc22a17, Slc4a7, Sms, Snhg11,
Snn, Sorbs2, Sox11, Sptbn2, Ssbp2, St8sia4, Stmn1, Stmn2, Stox2, Strbp, Stxbp1, Syne1, Syt11, Tcaf1, Tcf4, Thra, Tia1, Tln2, Tmem130, Tmod2, Tmx4, Tnik, Traf5, Trank1, Trim2,
Trim37, Trio, Tspan13, Tspan7, Tspyl4, Ttc3, Ttyh1, Tuba1a, Tubb2a, Tubb2b, Tubb3, Ube3a, Uchl1, Uggt2, Unc5c, Wdr47, Xpr1, Zbtb18, Zbtb20, Zc2hc1a, Zeb2, Zfp266, Zfp354c, Zfp704, Zyg11b

Down-regulated or lower (250):
2900026A02Rik, Aamp, Actn4, Adcy7, Adgrf5, Adgrg6, Afap1l2, Ahnak, Alpl, Amot, Ankrd13a, Anp32b, Anxa2, Anxa5, Anxa7, Aplp2, Aprt, Por, Arhgap31, Arhgef1, Arhgef6, Arpc2, Atp11a, Atp1a1, Atxn10,
Baz2a, Bbx, Bcap31, Bcar3, Brd3, Bsg, C2cd2, Cald1, Cd151, Cd164, Cd9, Cdh1, Cdh3, Cdh5, Cdkn1c, Chp1, Cmtm4, Col4a1, Col4a2, Creb3, Ctdspl, Ctnna1, Ctsa, Ctsd, Cul4b,
Cyb5r3, Ddb1, Ddr1, Dlg5, Dnm2, Dock5, Dsc2, Dsg2, Dysf, Eif1a, Eif3a, Eif4g1, Entpd1, Epas1, Ero1a, Errfi1, Etl4, Ets2, Ezr, Fam120a, Fbxl19, Fermt2, Flnb, Fn1, Fndc3b,
Folr1, Furin, Gigyf2, Glmp, Gm2a, Gm8797, Gnai2, Gng12, Grb10, Hbb-bs, Hbb-bt, Hdlbp, Helz, Hic2, Hmgn2, Hnrnpa2b1, Hnrnpf, Hsd17b11, Hsd17b4, Hspg2, Igf2, Inf2, Iqgap1, Itgb1, Jade1,
Jade3, Jup, Kank1, Kat7, Khnyn, Kif1c, Klhl13, Kmt5a, Lamb1, Lamb2, Lamc1, Las1l, Lasp1, Ldhb, Lepr, Lgals1, Lima1, Limd1, Lrp10, Lzts2, Maged2, Mbnl3, Mest, Mknk2, Mlec,
Mob1a, Morc4, Mta3, Psap, Mtmr4, Mvp, Myadm, Myh9, Myo1c, Natd1, Ndrg1, Nectin2, Niban2, Nid1, Nid2, Nucleolin, Numb, Obsl1, Odc1, Otud5, P4hb, Pabpc1, Pakap, Parm1, Pcbp1,
Pecam1, Peg10, Peg3, Pex5, Pfn1, Phf13, Phf8, Pip4k2c, Pip5k1a, Plagl1, Plec, Plekha6, Plekha7, Plekhh1, Plekhm1, Plin2, Podxl, Poldip3, Polg, Prdx4, Prkcsh, Cap1, Ptbp3, Pttg1ip, Pxn,
Tns1, Rad23b, Ralbp1, Rap2c, Rapgef1, Rbbp7, Rbms1, Rbms2, Rflnb, Ripor1, Rlim, Rnd2, Rnf4, Rnf44, Rpl10, Rxra, Sdc1, Sdc4, Sec24c, Sema4d, Septin4, Septin8, Septin9, Serinc3, Sfmbt2,
Shisa5, Sin3b, Slc13a4, Slc16a1, Slc2a1, Slc35f5, Slc38a1, Slc38a4, Slc39a14, Slc3a2, Slc40a1, Slc4a2, Slc7a1, Slc7a5, Slk, Sparc, Srpra, Stt3a, Susd6, Tab2, Tagln2, Tbrg1, Tdrp, Tfrc, Tgm2,
Tln1, Tmem123, Tmem150a, Tmod3, Tns3, Tpcn1, Tpm4, Trim41, Trip12, Uba6, Ubb, Ube2h, Ube2z, Unc119b, Unc5b, Vasp, Vat1, Vcl, Vmp1, Wwc2, Yap1, Zbtb10, Zfp568, Zfp655, Zim1
